Organism: Homo sapiens
Source: Enrichr library LINCS L1000 CRISPR KO Consensus Sigs
Set type: genes differentially expressed after knockdown, knockout, mutation or overexpression of the named gene
Resource: https://maayanlab.cloud/sigcom-lincs/#/Download

Up-regulated or higher (243):
ABHD4, ADAMTS5, AGPS, AHCYL2, AKR1B10, ALDH3A1, ALDH3A2, ALOX5AP, AMACR, ANOS1, APOLD1, ARHGEF3, ARHGEF6, ASNS, ATF3, ATP6V1D, ATP8A1, BMP4, BTG2, C1S, CANX, CCND1, CCR1, CD36, CD69,
CD86, CD93, CDH5, CEACAM5, CEACAM6, CHGB, CHI3L1, CHL1, CHN2, CLEC2B, CLEC4A, CLEC7A, CLIC4, CNTNAP2, COBL, COG7, COPS7A, CPA3, CPE, CTSH, CXADR, CXCL1, CXCL10, CXCL13, CXCL3,
CXCL8, CYTH1, DCLK1, DDX60, DIO2, EGR1, EGR2, EGR3, EMCN, ENO2, ENTPD1, EPB41L3, EPHX1, ERMP1, ESRP1, F3, FABP5, FGF13, FGL2, FLNA, FLT1, FOSB, FOSL2, FOXF1, FXYD3,
FYB1, GAB2, GALC, GALNT12, GASK1B, GATA6, GBP1, GBP2, GCLC, GDE1, GDF15, GIMAP4, GIMAP5, GIMAP6, GNA13, GPM6B, GPR183, GPR37, GPRC5A, GPX2, GREM1, GRIA2, GSTT1, HBEGF, HIRA,
HSD11B1, IDH1, IFI27, IFI44, IFI44L, IFI6, IFIT1, IFIT3, IGFBP5, IL1RN, IPCEF1, IRS2, ITM2A, ITPR1, JARID2, KCNJ2, KHDRBS3, KLF4, KLK10, KLK6, KYNU, LAMP3, LCK, LCN2, LCP2,
LDB2, LGR5, LIF, LMO3, LMO4, LPXN, LTF, LXN, MACF1, MAF, MAGI2, MAL, MAP2K6, MAP7, MMP12, MNDA, MYRF, NAMPT, NAV3, NCF2, NDRG1, NEBL, NECAP1, NEFH, NFE2L3,
NPIPB3, NR2F1, NR4A1, NRCAM, OAS1, OLFML2A, OPN3, PAK1, PARM1, PDGFD, PEA15, PI3, PIEZO2, PIP5K1B, PLPP1, PLVAP, PLXNC1, PODXL, PON2, PTGER4, PTGS2, PTPRD, PTPRN2, RAD23B, RAMP3,
RARRES1, RCAN1, RCBTB2, RGCC, RGS1, RHOB, RHOBTB3, RNASE1, RNASE6, RNF125, RNF128, RNF167, RPS4Y1, RRM2, RTN1, RTP4, S100A14, S100A8, S100A9, S100P, SATB2, SCG5, SCNN1A, SELENOP, SELL,
SERINC5, SERPINB9, SERPINI1, SLC1A3, SLC2A3, SLC39A9, SLC44A4, SLC6A14, SNTB1, SNX10, SORBS1, SORD, SOX9, SPATS2L, SPON1, SPTBN1, SSBP2, STAM, STK38L, SYT1, TARBP1, TCN1, TCTA, TFF3, TGFBR2,
TLR1, TLR4, TM4SF1, TMEM100, TMEM47, TNFAIP3, TOX3, TPM4, TRIM22, TSPAN7, TXNL1, VLDLR, VSNL1, WDR7, YAP1, YWHAH, ZKSCAN1, ZMAT3

Down-regulated or lower (243):
ACAN, ACAT2, ADGRG6, ADIRF, ADK, ALB, ALDOA, ALDOB, AMDHD2, AMIGO2, ANKRD11, ANPEP, ANXA4, APOB, APOC3, AQP3, ARHGAP29, ARMCX6, ATP5F1D, AURKB, AXL, B4GALT2, BAD, BANF1, BANP,
BBX, BCHE, BICC1, C9, CA12, CASP10, CBS, CCNF, CD40, CD79B, CDK2AP2, CENPN, CEP131, CHEK2, CHIC2, CLEC1B, CLIC3, COL2A1, COL6A1, COL6A2, COMP, CRP, CSK, CTBP2, CTDSPL,
CXCL14, CYBA, DCXR, DDX21, DHRS2, DKK1, DKK3, DLX5, DSP, DYNLT1, ECI2, ECM1, EEF1A2, EEF1D, EIF3F, EIF5A, ELK3, ELOVL2, EMP2, EPS8L2, ESPL1, ESR1, FABP6, FASN, FBLN2,
FBN2, FHOD1, FST, FTH1, FXYD2, FZD2, GAA, GAPDH, GBA3, GLS, GNAS, GNG11, GNG12, GPX3, GPX4, GPX7, GRAMD1C, GSTM3, GTSE1, HAMP, HIP1R, HMCES, HMGA1, HOXC10, HOXC4,
HOXC6, HTRA1, IFNGR2, IGFBP1, IGFBP2, IL1RAP, IRX4, IRX5, ISOC1, ISYNA1, JPT2, KCNJ16, KCNK2, KRT14, LAPTM4B, LBP, LDHA, LDOC1, LGR4, LIG1, LOX, LOXL1, LRRC15, LTBP3, LTBP4,
LY6E, LYPD1, MACROD1, MAMLD1, MAP3K7CL, MDK, MFAP2, MIS18A, MMP16, MOK, MOXD1, MTCH2, MXRA7, MYBL1, MYBL2, NBPF10, NFIC, NME3, NSD2, NT5E, NVL, OAZ1, P3H4, PCOLCE, PDCD4,
PDGFRA, PDHX, PDLIM2, PENK, PERP, PF4, PIP, PLA2G4A, PLAAT1, PLAAT3, PLEKHM1, PLK1, PLXNA1, POGLUT2, POLE, PPBP, PPP1R14B, PPP1R3C, PPP2R3A, PPP2R3B, PRKCSH, PRKD1, PRKD3, PSMC3, PTP4A3,
PTX3, PXDC1, PXMP2, RAB29, RAMP1, RBP4, RHOD, RIPK4, RNF115, RRAS2, RUVBL1, RYR1, SCGB2A2, SCUBE2, SDC1, SELENOW, SEMA5A, SGK1, SHMT1, SIX1, SLC22A1, SLC29A2, SLC38A1, SLC3A1, SMR3B,
SORBS3, SPC25, SPDL1, SPRED2, STAP2, SUSD5, TACC3, TBCD, TELO2, TEX30, TFPI, TFPI2, TGFB1, THBS2, TIMM22, TIMP1, TM4SF20, TM4SF4, TMEM134, TMEM243, TMEM45A, TMT1A, TNFRSF25, TP63, TRIM28,
TROAP, TSPAN13, TSPAN4, TUT4, TXLNA, TXNIP, UAP1, UGT2B15, USP13, VEGFB, VNN1, VTCN1, WASF1, WASHC4, WBP1L, WTAP, ZNF281, ZNF395

Gene set: MS4A6A
